Organism: Homo sapiens
Source: Enrichr library LINCS L1000 Chem Pert
Set type: genes differentially expressed after treatment with a drug or compound
Resource: https://clue.io/

Up-regulated or higher (89):
- ISYNA1 (inositol-3-phosphate synthase 1)
- DCK (deoxycytidine kinase)
- ARHGAP19 (Rho GTPase activating protein 19)
- CCNB2 (cyclin B2)
- FBXL12 (F-box and leucine rich repeat protein 12)
- GTF2H3 (general transcription factor IIH subunit 3)
- STAT3 (signal transducer and activator of transcription 3)
- PRCP (prolylcarboxypeptidase)
- KIR2DS5 (killer cell immunoglobulin like receptor, two Ig domains and short cytoplasmic tail 5)
- NUP214 (nucleoporin 214)
- JUN (Jun proto-oncogene, AP-1 transcription factor subunit)
- BTF3P11 (basic transcription factor 3 pseudogene 11)
- GRN (granulin precursor)
- TANC2 (tetratricopeptide repeat, ankyrin repeat and coiled-coil containing 2)
- GADD45B (growth arrest and DNA damage inducible beta)
- CCDC59 (coiled-coil domain containing 59)
- CPD (carboxypeptidase D)
- LRFN4 (leucine rich repeat and fibronectin type III domain containing 4)
- BTBD3 (BTB domain containing 3)
- BIRC2 (baculoviral IAP repeat containing 2)
- ATP2B1 (ATPase plasma membrane Ca2+ transporting 1)
- XPNPEP2 (X-prolyl aminopeptidase 2)
- HNRNPA3 (heterogeneous nuclear ribonucleoprotein A3)
- CBLL1 (Cbl proto-oncogene like 1)
- C2CD5 (C2 calcium dependent domain containing 5)
- CEP76 (centrosomal protein 76)
- TALDO1 (transaldolase 1)
- C19orf53 (chromosome 19 open reading frame 53)
- JMJD7 (jumonji domain containing 7)
- TLCD3A (TLC domain containing 3A)
- KCNJ3 (potassium inwardly rectifying channel subfamily J member 3)
- EPS8L2 (EPS8 signaling adaptor L2)
- ABCF2 (ATP binding cassette subfamily F member 2)
- NKAPD1 (NKAP domain containing 1)
- FCER1G (Fc epsilon receptor Ig)
- TRIM13 (tripartite motif containing 13)
- NCR3 (natural cytotoxicity triggering receptor 3)
- JPT2 (Jupiter microtubule associated homolog 2)
- FLJ42627 (uncharacterized LOC645644)
- MTMR7 (myotubularin related protein 7)
- RFX5 (regulatory factor X5)
- MT1G (metallothionein 1G)
- ATP11A (ATPase phospholipid transporting 11A)
- CSF2RA (colony stimulating factor 2 receptor subunit alpha)
- PTN (pleiotrophin)
- C11orf71 (chromosome 11 open reading frame 71)
- HEMK1 (HemK methyltransferase 1, mitochondrial release factors N(5)-glutamine)
- MAP2K2 (mitogen-activated protein kinase kinase 2)
- SH3BP5 (SH3 domain binding protein 5)
- TFEB (transcription factor EB)
- FAIM (Fas apoptotic inhibitory molecule)
- DBP (D-box binding PAR bZIP transcription factor)
- DDB2 (damage specific DNA binding protein 2)
- RAP1GAP (RAP1 GTPase activating protein)
- COLGALT2 (collagen beta(1-O)galactosyltransferase 2)
- IFT122 (intraflagellar transport 122)
- ABCA4 (ATP binding cassette subfamily A member 4)
- DPYSL4 (dihydropyrimidinase like 4)
- PAX4 (paired box 4)
- ARHGAP22 (Rho GTPase activating protein 22)
- CACYBP (calcyclin binding protein)
- PTPRO (protein tyrosine phosphatase receptor type O)
- NBR1 (NBR1 autophagy cargo receptor)
- CDK10 (cyclin dependent kinase 10)
- AASS (aminoadipate-semialdehyde synthase)
- ADH5 (alcohol dehydrogenase 5 (class III), chi polypeptide)
- PDGFRA (platelet derived growth factor receptor alpha)
- TANK (TRAF family member associated NFKB activator)
- STIMATE (STIM activating enhancer)
- CCDC81 (coiled-coil domain containing 81)
- RNASET2 (ribonuclease T2)
- GHR (growth hormone receptor)
- PLCE1 (phospholipase C epsilon 1)
- TCP11L1 (t-complex 11 like 1)
- HDC (histidine decarboxylase)
- ADCY2 (adenylate cyclase 2)
- SNCA (synuclein alpha)
- ACVR1 (activin A receptor type 1)
- CASC3 (CASC3 exon junction complex subunit)
- ZNF148 (zinc finger protein 148)
- ERAL1 (Era like 12S mitochondrial rRNA chaperone 1)
- HS3ST3A1 (heparan sulfate-glucosamine 3-sulfotransferase 3A1)
- CD44 (CD44 molecule (IN blood group))
- ADAMTS8 (ADAM metallopeptidase with thrombospondin type 1 motif 8)
- ASRGL1 (asparaginase and isoaspartyl peptidase 1)
- CYP2E1 (cytochrome P450 family 2 subfamily E member 1)
- DCAF6 (DDB1 and CUL4 associated factor 6)
- APBA1 (amyloid beta precursor protein binding family A member 1)
- BRAP (BRCA1 associated protein)

Down-regulated or lower (45):
ABHD2, ACTB, ANKRD2, APAF1, ARHGEF40, ASB1, ATRAID, BAD, CAPZB, CD86, CDH2, CDKL5, CHIC2, CPNE6, DAXX, DUSP3, EED, EID1, ELMO1, FERMT2, GFI1B, GPATCH3, GTF2A1, H2BC5, HROB,
IFNA2, LSR, MACF1, MELK, MYL9, NOP14-AS1, NR0B1, OXCT1, PHC1, PRUNE1, RPN1, TFDP1, WASHC3, ZNF586, ZNF783, ZNF787, ZNF79, ZNHIT2, ZNHIT3, ZNHIT6

Gene list: CPC012 MCF7 6H-BRD-K08307026-10.0
